Organism: Homo sapiens
Source: Enrichr library LINCS L1000 Chem Pert
Set type: genes differentially expressed after treatment with a drug or compound
Resource: https://clue.io/

Up-regulated or higher (86):
AAGAB, AAK1, ABCB6, ALG8, ANKRA2, AOC3, APBB2, APOOL, ARHGAP28, BEST2, BHMT2, BMP15, BNIP3, BRD3OS, BTN2A2, C1orf116, C9ORF38, CA12, CA5BP1, CACNA1D, CCKBR, CCNA1, CCNA2, CCND2, CD44,
CDKN2A, CEP104, COL4A3, CS, DNAJC7, DNTTIP2, DR1, DSN1, DST, DYSF, EI24, EIF4B, ELP4, EMG1, ETV2, FRS2, FYN, GHR, H2BC4, HNRNPL, IFNA2, ITGA10, ITGA7, KIAA0753, KLHL35,
LSM14A, MAP3K4, MINDY1, MPC2, MPIG6B, NAXD, NFIB, NFKB2, NFKBIA, NOTCH1, NPHS1, NPHS2, NPRL3, NRG1, NRXN2, NSG2, ODR4, P4HA2, PAGR1, PIK3R3, PLEKHM1, PNP, PRPF18, RAD50, RASA1,
SLC35B1, SOS2, SPDEF, STX1A, SZRD1, TAF1A, VCAM1, ZNF91, ZWINT, ZXDB, ZXDC

Down-regulated or lower (146):
AASDHPPT, AASS, ABCC5, ABCC6, ACKR1, ACTL6B, ACTN4, ACTR2, ACVR1, ADAMTS9, ADAR, ADM, AGK, AIMP2, AKR1C1, AKT3, AMD1, AMIGO2, ANK2, ANKRD12, ANXA2P1, AQP7, ARAP2, ARHGAP25, ARHGEF17,
ASCL1, ATF4, ATP2C1, ATP6V1D, AURKA, B3GALT1, B3GNT3, BCL2L10, BHLHE40, BLCAP, BLK, BMP6, BNC2, C2, CACNA1I, CACNB1, CASKIN2, CASP10, CCL5, CD81, CDC42EP4, CDHR1, CENPM, CHD3, CHIC2,
CHL1, CHP2, CHRNA4, CLCA1, CLN3, CLOCK, COCH, COL4A3, COMMD8, COPZ1, CRB1, CROCCP3, CTAG2, CYP1A1, DAXX, DCAF8, DENR, DHRS2, DIAPH2-AS1, DNAH17, DNAI2, DNAJC4, DSP, DUSP3, EFNA4,
EHD1, EHMT1, EIF1AX, EIF4A1, ELF4, ELK4, EMX1, EP300, EPRS1, ERAP1, ERGIC3, ERLIN1, EVX1, EYA2, FAM163A, FBXO11, FDFT1, FERMT2, FLJ42627, FRZB, GABRR2, GALNT1, GAPDH, GDI2, GFI1B,
GHITM, GINS2, GNA11, GNG5, GPRASP3, HAX1, HBB, HFE, HHEX, HLA-DMA, HMGCS1, ICA1, IFNGR1, IKBKB, JMJD6, KCND3, KDSR, KYAT3, LINC01565, MTCL1, NALF2, NOC2L, PDGFA, PGM1, PIGB,
PMAIP1, POLD4, POP4, PPAN, PSMC6, RAC2, RFX5, RPAP1, SHB, SLC25A46, SMNDC1, STAT5B, TMEM258, TMEM267, TOP2A, TSSK2, UBE2L6, UBE3B, USP14, UTP25, VPS72

Set: CPC010 A549 24H-trichostatin a-10.0
